# AF-64-CQ08_1uM

Organism: Homo sapiens
Source: Harmonizome dataset NIBR DRUG-seq U2OS MoA Box Gene Expression Profiles
Set type: drug perturbation
Association: gene-drug perturbation associations by differential expression of gene following drug perturbation
Measurement: gene expression by RNA-seq

Dose=1uM, 3,4-Dihydroxybenzoic acid, Apoptosis Inhibitors;beta-Amyloid (Abeta) Protein Neurotoxicity Inhibitors;Dihydroorotate Dehydrogenase (DHODH) Inhibitors;Antioxidants targeting DHODH (Novartis, 72)

Increased expression (5):
CDC20 UBA52 TNNT1 PPDPF RPS11

Decreased expression (4):
APBA3, CYB5B, TBC1D22A, AOX1

Link: https://pubchem.ncbi.nlm.nih.gov/compound/72
